PK-11195
Homo sapiens, Enrichr library LINCS L1000 Chem Pert Consensus Sigs

Set type: genes differentially expressed after treatment with a drug or compound
Resource: https://maayanlab.cloud/sigcom-lincs/#/Download

Up-regulated or higher (245):
SRRT ELP5 TIMELESS TPBG CDC20 RNF130 SLC4A4 COG7 TARP RCN1 AKT3 PLAGL1 COL4A6 BCOR PUF60 CYP24A1 CST7 CXCL9 TUBB6 FEN1 PNMA1 CCL5 PLEKHA5 NSD2 PTPN7
AGAP1 GALNT7 FHOD3 EML1 CPM SELENBP1 AZU1 PBX1 KCNN2 ASCL1 MCM3 ID1 TMEM158 C2CD5 SMC4 PFN2 EPCAM FOCAD TKT NT5DC2 DHTKD1 NRIP3 SNX7 PLXNA2 SALL1
MAMLD1 SLC7A5 CDH1 SPART SLC7A1 AGR2 ACTC1 TPH1 CHAC1 A2M TRRAP CELF2 RHOBTB1 TGM2 PTPRN2 PDZRN3 DOCK10 DNAJC12 PAM LAPTM4B SCG5 RTN1 BOP1 CAPRIN2 AR
UBE3B TGFB1I1 PRG2 ANKRD27 PLAU EPN2 IFRD2 PAXIP1 SVIL ANKRD11 PODXL SPEN ABCC10 SLC27A3 CCNA2 BCHE ASPM AGPAT5 CENPE PCP4 ERBB2 ZWINT PDE8B PADI2 TIMM13
LRP2 GALNT14 TOX ARHGAP22 LGR5 LGALS3BP ST8SIA1 ATP2A2 CNR1 ADGRL2 ABCB1 SEC16A NF1 ATP8A1 CHD7 AKR1B1 DIXDC1 MICAL1 LAMB1 RET PDE4D IARS2 PLAT LRIG1 HPGD
PKD2 PARP1 XYLT1 SMC1A LUC7L3 ITGAE TASOR2 MS4A3 TFPI2 F3 MAN2A1 TRIP13 PBX3 MYO10 SNAP25 AKR7A3 AKR7A2 KCNK3 CDC42EP3 DDHD2 MAP2K4 NOP56 ZNF146 ANPEP NKX2-1
PPP2R5E VEGFA GLS GCLC AMPD3 PRPF8 NRXN3 SMTN CTSB HACD1 KCNH2 PDZD2 UBE3C FGF14 NBEA NEFH PLTP LMNB2 RSU1 CD69 USP24 FBN2 PAFAH1B1 HSPA5 EPB41L3
RGS1 CD84 CLEC2D SYNE1 STEAP3 ALOX5AP PRKDC ALDH1A2 MPPED2 BEX1 VLDLR UBR4 IKBKE NFASC ITGA8 INSM1 KRT7 JMJD6 GRIA2 PGC RHOBTB3 GPI PNKP CDH2 HMGB3
ANK2 NETO2 SFRP1 APLP2 DLD CHD1L SCG2 INAVA STON1 UBP1 MAN1C1 MTHFD1 ABCC4 CD8A GLRB VANGL1 TM9SF3 SMURF2 RBPMS PRTN3 CXCL1 PUS7 FANCL KIF20A PCSK1
DPAGT1 MLPH GPER1 KCNJ16 RNPS1 TNS3 GSDME SF3B3 DZIP1 COL4A5 PRUNE2 IKZF1 TRPC1 MINPP1 PMM2 GALNT12 CHGB ATP13A3 QSOX1 PFKP

Down-regulated or lower (244):
RAB29, KRT17, RNASE1, KLK10, CNPY3, MARCO, BLNK, CST1, GPRC5A, DHCR24, KLF6, SLPI, NDUFB7, IFI30, TF, LGALS4, COL5A2, KLHL21, C4BPB, OASL, DYSF, SERINC5, SPINK1, MAP1LC3B, AMDHD2,
COL11A1, CYBA, HERC5, RRAGC, S100A8, NUPR1, NINJ1, MMD, DSG3, TSPAN8, DEFB1, TMC5, BAG1, BTG1, POLD4, TRIM29, SERPINA5, MPC1, SERPINA3, TBC1D9, SPRR1B, NDRG2, EMP3, LEF1, EIF1AY,
TXNIP, ATF3, MCOLN1, UBE2B, CYP1B1, PRDX2, SCGB2A2, TNFAIP6, SERPINB9, SOX9, EMP1, SH3BGRL, AREG, S100A9, ANXA5, WIPI1, CD36, IFI27, EVA1B, IRF7, TCF4, PIP, NNMT, RPS27L, PRRG1,
IFIT1, IFI44L, RBP4, DRC9, C5AR1, DEPP1, EIF3G, CCND3, NQO2, F2RL1, WBP1L, NCF2, IL1RN, NFIL3, ZBTB18, SCGB1D2, SERPINB5, TJP2, NREP, CFD, MSMO1, PLA2G2A, CD55, GAS7, MX1,
HBB, ANXA2, IFITM2, MAGEA3, MX2, SLC31A2, GJA1, SDC2, TPD52, COLEC12, LYZ, INSIG1, G0S2, COL10A1, CYP1A1, CRYAB, RARRES2, KLHL24, METRN, CHPT1, TMT1A, ADM, TM4SF1, CSTB, IER3,
CIAO3, LGALS3, DDAH2, LYPLA1, SLC1A1, CLTB, HLA-DOB, CXCL14, LIMS1, CHMP4A, TUFT1, PLIN2, MAFB, HOXC6, ACYP2, DAXX, SRGN, MGP, PEX2, ADIRF, ID2, S100A2, SNAP23, POLR2K, GAS1,
F13A1, KLK11, MAGEA6, EVI2A, AP3S1, SELENOP, LTB, HCK, FGFR3, TLR4, TMEM134, PELI1, IFITM3, ASPN, HLA-DRA, FKBP5, FPR1, FOXC1, RPL14, CDKN1A, SEC14L1, SPRR1A, ACAT2, AADAC, GCH1,
CTSD, C4BPA, RBM8A, NRN1, TPD52L1, RGS2, TMPRSS3, TPST2, SLC19A2, COX7A1, YPEL5, GPNMB, TFRC, KRT23, CD40, E2F2, PLCG2, VAMP8, EEF1A2, MAPKAPK2, TRIM22, SCML1, CHST15, CST6, GMDS,
CRIP1, IFITM1, HSD17B4, THBS2, NEU1, IFI6, ANXA1, COX5B, KLF4, SERF2, AQP9, COL5A1, KIAA0040, PLAAT3, RNF141, KLF2, KRT14, KRT6B, IGFBP2, F5, ALDOC, PTX3, TM4SF4, EZR, DYNLT3,
KRT16, TMEM45A, RRAGD, CARMIL1, FABP4, DCN, UGCG, TCN1, ALOX5, IFI44, ATP6V0B, SGK1, SWAP70, GLUL, PIP4K2C, ICAM2, COMP, TMBIM1, ISG15
